Gene set: AC-10-JK64_0.1uM
Species: Homo sapiens
Database: Harmonizome dataset NIBR DRUG-seq U2OS MoA Box Gene Expression Profiles
Description: Dose=0.1uM (Novartis)
Set type: drug perturbation
Association: gene-drug perturbation associations by differential expression of gene following drug perturbation
Measurement: gene expression by RNA-seq

Increased expression (59):
VIM, LSM7, MYL6, LGALS3BP, VAPA, CDC20, PSMB5, RPL18, PGP, RPS28, GAPDH, TPI1, RPS21, THOC6, URGCP-MRPS24, UQCRQ, RPL18A, PPIB, PFN1, ATP5F1E, MAGED1, VPS28, ZMPSTE24, DESI2, MRPL51,
DCXR, COX7C, UBC, FBL, HSPB1, KRT81, FKBP1A, TUBB, PTTG1, ROMO1, RPL28, C19orf33, NDUFS4, FES, KRT23, TRAP1, PQBP1, PRAF2, MYL12B, CST3, RPS5, SELENOM, ELOB, ATP5MC1, PSMB1,
RPS29, RPL35, COX8A, SHMT2, IDH3G, PHPT1, RNF181, RHOG, PPP4C

Decreased expression (43):
URB2, BROX, SLC35F6, CDPF1, TPT1, ZNF71, YBX3, ROCK2, IKBKB, MED10, MAPK8IP1, MFAP3L, LEPROT, XPC, LAYN, THAP11, TMEM245, SORT1, KMT2A, CNNM3, PDE12, ZNF281, SDHC, C15orf61, EHBP1,
NSD2, CEP95, GOPC, GNS, C1D, CEBPG, TTC3, FGF11, ETS1, RNF103-CHMP3, AKIRIN1, ARPC1A, CTNNA1, DYRK4, DAG1, PPARA, GLYAT, BOLA1
